# Relugolix_NCI-H23

Organism: Homo sapiens
Source: Harmonizome dataset Tahoe Therapeutics Tahoe 100M Perturbation Atlas
Set type: drug perturbation
Association: gene-drug perturbation associations by differential expression of gene following drug perturbation
Measurement: gene expression by RNA-seq

Relugolix perturbation in NCI-H23 cell line (Tahoe Therapeutics)

Increased expression (100):
- AKAP12 (A-kinase anchoring protein 12)
- ITPR2 (inositol 1,4,5-trisphosphate receptor type 2)
- GRAMD1B (GRAM domain containing 1B)
- ERRFI1 (ERBB receptor feedback inhibitor 1)
- THSD4 (thrombospondin type 1 domain containing 4)
- SLC2A3 (solute carrier family 2 member 3)
- PDE10A (phosphodiesterase 10A)
- OSMR (oncostatin M receptor)
- AFF3 (ALF transcription elongation factor 3)
- TANC2 (tetratricopeptide repeat, ankyrin repeat and coiled-coil containing 2)
- PDE4D (phosphodiesterase 4D)
- MACF1 (microtubule actin crosslinking factor 1)
- PYGL (glycogen phosphorylase L)
- SMURF2 (SMAD specific E3 ubiquitin protein ligase 2)
- SCD (stearoyl-CoA desaturase)
- MTHFD1L (methylenetetrahydrofolate dehydrogenase (NADP+ dependent) 1 like)
- COPA (coat protein complex I subunit alpha)
- ASH1L (ASH1 like histone lysine methyltransferase)
- SHANK2 (SH3 and multiple ankyrin repeat domains 2)
- ERC1 (ELKS/RAB6-interacting/CAST family member 1)
- GFPT1 (glutamine--fructose-6-phosphate transaminase 1)
- ZCCHC7 (zinc finger CCHC-type containing 7)
- MCL1 (MCL1 apoptosis regulator, BCL2 family member)
- EIF4G3 (eukaryotic translation initiation factor 4 gamma 3)
- ATXN1 (ataxin 1)
- PITPNC1 (phosphatidylinositol transfer protein cytoplasmic 1)
- ERO1A (endoplasmic reticulum oxidoreductase 1 alpha)
- FMNL2 (formin like 2)
- FNDC3B (fibronectin type III domain containing 3B)
- DOCK5 (dedicator of cytokinesis 5)
- TAS2R14 (taste 2 receptor member 14)
- PTK2 (protein tyrosine kinase 2)
- VMP1 (vacuole membrane protein 1)
- RABGAP1L (RAB GTPase activating protein 1 like)
- HIVEP2 (HIVEP zinc finger 2)
- EGFR (epidermal growth factor receptor)
- HMGA2 (high mobility group AT-hook 2)
- EPAS1 (endothelial PAS domain protein 1)
- ANO6 (anoctamin 6)
- VCL (vinculin)
- CSGALNACT1 (chondroitin sulfate N-acetylgalactosaminyltransferase 1)
- EML4 (EMAP like 4)
- ITGA2 (integrin subunit alpha 2)
- LPP (LIM domain containing preferred translocation partner in lipoma)
- EXT1 (exostosin glycosyltransferase 1)
- ATP13A3 (ATPase 13A3)
- DENND5B (DENN domain containing 5B)
- ACTN1 (actinin alpha 1)
- ITGB1 (integrin subunit beta 1)
- PTPRN2 (protein tyrosine phosphatase receptor type N2)
- CAMTA1 (calmodulin binding transcription activator 1)
- DOCK1 (dedicator of cytokinesis 1)
- TMEM41B (transmembrane protein 41B)
- IGF1R (insulin like growth factor 1 receptor)
- YAP1 (Yes1 associated transcriptional regulator)
- CDCP1 (CUB domain containing protein 1)
- PATJ (PATJ crumbs cell polarity complex component)
- AKAP9 (A-kinase anchoring protein 9)
- RAD51B (RAD51 paralog B)
- PRKCE (protein kinase C epsilon)
- STAT3 (signal transducer and activator of transcription 3)
- SUPT3H (SPT3 homolog, SAGA and STAGA complex component)
- AGAP1 (ArfGAP with GTPase domain, ankyrin repeat and PH domain 1)
- KCNMA1 (potassium calcium-activated channel subfamily M alpha 1)
- RICTOR (RPTOR independent companion of MTOR complex 2)
- ATP2A2 (ATPase sarcoplasmic/endoplasmic reticulum Ca2+ transporting 2)
- LOXL2 (lysyl oxidase like 2)
- RASSF8 (Ras association domain family member 8)
- BMAL2 (basic helix-loop-helix ARNT like 2)
- PHLDB2 (pleckstrin homology like domain family B member 2)
- SVIL (supervillin)
- DIAPH2 (diaphanous related formin 2)
- WWTR1 (WW domain containing transcription regulator 1)
- CUX1 (cut like homeobox 1)
- RIMS2 (regulating synaptic membrane exocytosis 2)
- MMP12 (matrix metallopeptidase 12)
- ASAP1 (ArfGAP with SH3 domain, ankyrin repeat and PH domain 1)
- DSPP (dentin sialophosphoprotein)
- R3HDM2 (R3H domain containing 2)
- PDLIM5 (PDZ and LIM domain 5)
- FAF1 (Fas associated factor 1)
- NF1 (neurofibromin 1)
- CDK17 (cyclin dependent kinase 17)
- RFFL (ring finger and FYVE like domain containing E3 ubiquitin protein ligase)
- GBE1 (1,4-alpha-glucan branching enzyme 1)
- CAPRIN2 (caprin family member 2)
- DPYSL2 (dihydropyrimidinase like 2)
- DDX17 (DEAD-box helicase 17)
- RYR3 (ryanodine receptor 3)
- ETV6 (ETS variant transcription factor 6)
- PMEPA1 (prostate transmembrane protein, androgen induced 1)
- ATG7 (autophagy related 7)
- COL5A2 (collagen type V alpha 2 chain)
- TPM4 (tropomyosin 4)
- MAP3K20 (mitogen-activated protein kinase kinase kinase 20)
- CHIC2 (cysteine rich hydrophobic domain 2)
- SOS2 (SOS Ras/Rho guanine nucleotide exchange factor 2)
- ANKRD11 (ankyrin repeat domain 11)
- ACTR3 (actin related protein 3)
- SENP6 (SUMO specific peptidase 6)

Decreased expression (100):
GAPDH, TFPI2, VIM, TMSB10, HSP90AB1, PTMA, TPI1, PABPC1, HSP90AA1, RPS21, RPL12, RPLP0, HNRNPA2B1, TOP2A, CALM2, RPS8, PFN1, MYL12B, HSPD1, RPL23, NAP1L1, NUCKS1, EIF4A1, MT2A, RPL32,
SMC4, ATP1B3, RPL35A, CCT4, RPL19, LDHB, RPL37, RPLP1, ARL6IP1, CBX3, RPL11, RPL8, EGR1, PHIP, RPS4X, TXNRD1, TPT1, POLR2A, ATP5F1B, ATP5F1E, RPL26, CENPF, SEPTIN7, RPS15, RPS27A,
TMBIM6, RPS19, RPS3, RPS29, MIS18BP1, PRKDC, YWHAB, RACK1, TAX1BP1, EIF1, YBX1, RPS12, RPLP2, RPL34, ACTG1, VDAC1, HMGA1, GNAS, GSTP1, TRIO, NPM1, DDX5, TUBA1B, DEK, ACTR2,
RPL5, RPL31, RPS14, RRM2, NIPBL, RPL35, CENPE, YBX3, SRP72, DIAPH3, SGO2, WBP11, PTGES3, BUB1, UBB, RPS20, BSG, MKI67, DLGAP5, OAZ1, SSB, SON, RPL9, RPS6, TAGLN2
